# GSK4112

Organism: Homo sapiens
Source: Harmonizome dataset DeepCoverMOA Drug Mechanisms of Action
Set type: drug perturbation
Association: gene-small molecule associations by differential expression of gene following small molecule perturbation
Measurement: protein expression by mass spectrometry

High expression (99):
- TAFAZZIN (tafazzin, phospholipid-lysophospholipid transacylase)
- KMT2B (lysine methyltransferase 2B)
- SGSH (N-sulfoglucosamine sulfohydrolase)
- NAV2 (neuron navigator 2)
- BAHCC1 (BAH domain and coiled-coil containing 1)
- NR1D2 (nuclear receptor subfamily 1 group D member 2)
- IL17RB (interleukin 17 receptor B)
- FDFT1 (farnesyl-diphosphate farnesyltransferase 1)
- ELL2 (elongation factor for RNA polymerase II 2)
- TCF7L2 (transcription factor 7 like 2)
- MT-CO1 (mitochondrially encoded cytochrome c oxidase I)
- IQGAP2 (IQ motif containing GTPase activating protein 2)
- AURKAIP1 (aurora kinase A interacting protein 1)
- ALKBH7 (alkB homolog 7, RNA demethylase)
- PTOV1 (PTOV1 extended AT-hook containing adaptor protein)
- ZNF286B (zinc finger protein 286B (pseudogene))
- PLXND1 (plexin D1)
- TMEM101 (transmembrane protein 101)
- PDE8A (phosphodiesterase 8A)
- MTFR1L (mitochondrial fission regulator 1 like)
- VMA21 (vacuolar ATPase assembly factor VMA21)
- MRC2 (mannose receptor C-type 2)
- ANTXR1 (ANTXR cell adhesion molecule 1)
- FAM193B (family with sequence similarity 193 member B)
- SIGIRR (single Ig and TIR domain containing)
- MSX1 (msh homeobox 1)
- CYP24A1 (cytochrome P450 family 24 subfamily A member 1)
- OSMR (oncostatin M receptor)
- CST3 (cystatin C)
- ZBTB5 (zinc finger and BTB domain containing 5)
- ABAT (4-aminobutyrate aminotransferase)
- MRPL17 (mitochondrial ribosomal protein L17)
- SLC38A2 (solute carrier family 38 member 2)
- MCTP2 (multiple C2 and transmembrane domain containing 2)
- ZC4H2 (zinc finger C4H2-type containing)
- SLC6A6 (solute carrier family 6 member 6)
- SUSD2 (sushi domain containing 2)
- RHOBTB3 (Rho related BTB domain containing 3)
- MBOAT2 (membrane bound glycerophospholipid O-acyltransferase 2)
- ORMDL1 (ORMDL sphingolipid biosynthesis regulator 1)
- TMEM179B (transmembrane protein 179B)
- ZNF185 (zinc finger protein 185 with LIM domain)
- TIMP2 (TIMP metallopeptidase inhibitor 2)
- COX16 (cytochrome c oxidase assembly factor COX16)
- CTDSPL (CTD small phosphatase like)
- NFAT5 (nuclear factor of activated T cells 5)
- SLC2A3 (solute carrier family 2 member 3)
- DTX3L (deltex E3 ubiquitin ligase 3L)
- SPEG (striated muscle enriched protein kinase)
- HSPG2 (heparan sulfate proteoglycan 2)
- DSE (dermatan sulfate epimerase)
- RFLNB (refilin B)
- SGSM1 (small G protein signaling modulator 1)
- CRADD (CARD and death domain containing adaptor protein)
- SYTL3 (synaptotagmin like 3)
- ABCC3 (ATP binding cassette subfamily C member 3)
- LRP6 (LDL receptor related protein 6)
- E4F1 (E4F transcription factor 1)
- RNF7 (ring finger protein 7)
- GAB1 (GRB2 associated binding protein 1)
- SHFL (shiftless antiviral inhibitor of ribosomal frameshifting)
- OGDHL (oxoglutarate dehydrogenase L)
- KCNK5 (potassium two pore domain channel subfamily K member 5)
- KRT222 (keratin 222)
- KLHL24 (kelch like family member 24)
- DTNB (dystrobrevin beta)
- MPHOSPH9 (M-phase phosphoprotein 9)
- REV1 (REV1 DNA directed polymerase)
- NAIF1 (nuclear apoptosis inducing factor 1)
- PPFIBP1 (PPFIB scaffold protein 1)
- DENND5B (DENN domain containing 5B)
- ARL4C (ARF like GTPase 4C)
- RPL37 (ribosomal protein L37)
- MTRF1L (mitochondrial translation release factor 1 like)
- PODXL (podocalyxin like)
- GKAP1 (G kinase anchoring protein 1)
- ARHGEF17 (Rho guanine nucleotide exchange factor 17)
- RIC1 (RIC1 partner of RAB6A GEF complex)
- BCL7B (BAF chromatin remodeling complex subunit BCL7B)
- TRIM5 (tripartite motif containing 5)
- ARL13B (ARF like GTPase 13B)
- SYN2 (synapsin II)
- ATG4D (autophagy related 4D cysteine peptidase)
- PACRGL (parkin coregulated like)
- CGGBP1 (CGG triplet repeat binding protein 1)
- TGFB1I1 (transforming growth factor beta 1 induced transcript 1)
- LTBP1 (latent transforming growth factor beta binding protein 1)
- ELK1 (ETS transcription factor ELK1)
- TNIP2 (TNFAIP3 interacting protein 2)
- ENGASE (endo-beta-N-acetylglucosaminidase)
- NME4 (NME/NM23 nucleoside diphosphate kinase 4)
- RAC3 (Rac family small GTPase 3)
- ATXN7L1 (ataxin 7 like 1)
- SCAP (SREBF chaperone)
- RHOD (ras homolog family member D)
- CTTNBP2 (cortactin binding protein 2)
- ZNF827 (zinc finger protein 827)
- ADIPOR1 (adiponectin receptor 1)
- EHD2 (EH domain containing 2)

Low expression (100):
- HSP90AB4P (heat shock protein 90 alpha family class B member 4, pseudogene)
- DNAL4 (dynein axonemal light chain 4)
- NRP1 (neuropilin 1)
- FAM241A (family with sequence similarity 241 member A)
- SPC24 (SPC24 component of NDC80 kinetochore complex)
- KRT8 (keratin 8)
- ZNF428 (zinc finger protein 428)
- BSDC1 (BSD domain containing 1)
- AZGP1 (alpha-2-glycoprotein 1, zinc-binding)
- UPP1 (uridine phosphorylase 1)
- DHRS3 (dehydrogenase/reductase 3)
- FAM241B (family with sequence similarity 241 member B)
- TSPAN31 (tetraspanin 31)
- ZNF22 (zinc finger protein 22)
- SESN2 (sestrin 2)
- C6orf47 (chromosome 6 open reading frame 47)
- HAPSTR1 (HUWE1 associated protein modifying stress responses)
- USP45 (ubiquitin specific peptidase 45)
- RNFT2 (ring finger protein, transmembrane 2)
- S100A14 (S100 calcium binding protein A14)
- GRAMD2A (GRAM domain containing 2A)
- ADIRF (adipogenesis regulatory factor)
- ZNF503 (zinc finger protein 503)
- BORCS6 (BLOC-1 related complex subunit 6)
- CALU (calumenin)
- ZNRD2 (zinc ribbon domain containing 2)
- STC2 (stanniocalcin 2)
- KMT2E (lysine methyltransferase 2E (inactive))
- SENP7 (SUMO specific peptidase 7)
- SLC7A11 (solute carrier family 7 member 11)
- MZT2B (mitotic spindle organizing protein 2B)
- YAP1 (Yes1 associated transcriptional regulator)
- GALNT6 (polypeptide N-acetylgalactosaminyltransferase 6)
- FER1L5 (fer-1 like family member 5)
- LRCH4 (leucine rich repeats and calponin homology domain containing 4)
- BET1L (Bet1 golgi vesicular membrane trafficking protein like)
- ZFPL1 (zinc finger protein like 1)
- EVI5L (ecotropic viral integration site 5 like)
- GNB5 (G protein subunit beta 5)
- TPK1 (thiamin pyrophosphokinase 1)
- CUX1 (cut like homeobox 1)
- HHEX (hematopoietically expressed homeobox)
- DNAJC14 (DnaJ heat shock protein family (Hsp40) member C14)
- ZNF711 (ZFX family zinc finger ZNF711)
- ZNF567 (zinc finger protein 567)
- CYP4F22 (cytochrome P450 family 4 subfamily F member 22)
- EWSR1 (EWS RNA binding protein 1)
- TMEM231 (transmembrane protein 231)
- GCSH (glycine cleavage system protein H)
- SMPD4 (sphingomyelin phosphodiesterase 4)
- PTPN21 (protein tyrosine phosphatase non-receptor type 21)
- ALG12 (ALG12 alpha-1,6-mannosyltransferase)
- HOMEZ (homeobox and leucine zipper encoding)
- CHCHD4 (coiled-coil-helix-coiled-coil-helix domain containing 4)
- TBC1D8 (TBC1 domain family member 8)
- FAM133B (family with sequence similarity 133 member B)
- KLF13 (KLF transcription factor 13)
- CCDC57 (coiled-coil domain containing 57)
- TATDN2 (TatD DNase domain containing 2)
- LIMCH1 (LIM and calponin homology domains 1)
- M1AP (meiosis 1 associated protein)
- ERH (ERH mRNA splicing and mitosis factor)
- PAQR7 (progestin and adipoQ receptor family member 7)
- DBI (diazepam binding inhibitor, acyl-CoA binding protein)
- TMSB10 (thymosin beta 10)
- VAMP7 (vesicle associated membrane protein 7)
- CNOT8 (CCR4-NOT transcription complex subunit 8)
- UBE2C (ubiquitin conjugating enzyme E2 C)
- FOSB (FosB proto-oncogene, AP-1 transcription factor subunit)
- GLDC (glycine decarboxylase)
- ZNF417 (zinc finger protein 417)
- RHBDD1 (rhomboid domain containing 1)
- OSTM1 (osteoclastogenesis associated transmembrane protein 1)
- IKBKG (inhibitor of nuclear factor kappa B kinase regulatory subunit gamma)
- SVIP (small VCP interacting protein)
- GPCPD1 (glycerophosphocholine phosphodiesterase 1)
- TRIM39 (tripartite motif containing 39)
- PHF1 (PHD finger protein 1)
- CALM2 (calmodulin 2)
- PIGA (phosphatidylinositol glycan anchor biosynthesis class A)
- MED28 (mediator complex subunit 28)
- ARHGEF4 (Rho guanine nucleotide exchange factor 4)
- ANKRD46 (ankyrin repeat domain 46)
- S100A5 (S100 calcium binding protein A5)
- LSM1 (LSM1 homolog, mRNA degradation associated)
- ZNF197 (zinc finger protein 197)
- C12orf60 (chromosome 12 open reading frame 60)
- UBQLN1 (ubiquilin 1)
- GINS4 (GINS complex subunit 4)
- CBARP (CACN subunit beta associated regulatory protein)
- DERPC (DERPC proline and glycine rich nuclear protein)
- CDC34 (cell division cycle 34, ubiquitin conjugating enzyme)
- KCNN4 (potassium calcium-activated channel subfamily N member 4)
- SLC25A52 (solute carrier family 25 member 52)
- MAP3K5 (mitogen-activated protein kinase kinase kinase 5)
- TXN2 (thioredoxin 2)
- ZNF721 (zinc finger protein 721)
- CALB2 (calbindin 2)
- FLYWCH1 (FLYWCH-type zinc finger 1)
- NDST1 (N-deacetylase and N-sulfotransferase 1)

Link: https://pubchem.ncbi.nlm.nih.gov/compound/50905018
